Genes Up-Regulated Upon DOC Treatment In HdhQ111 Striatal Cells GSE98739
Mus musculus, Enrichr library HDSigDB Mouse 2021

Study: GSE98739
Set type: gene signatures collected for Huntington's disease research
Resource: https://www.hdinhd.org/

Genes (237):
Atp2b4, Strbp, Aplp1, Itgb3, Pkn1, Tbc1d16, Ldb3, Slc25a30, Adam8, Erbb3, Ccdc82, Sh3tc1, Ppl, Pabpc1, Adgrg1, Slc22a23, Mogat2, Man2c1, Atp2a3, Vill, Xist, Klc2, Lrrc61, Ppbp, Vamp2,
Fam131a, Cnksr1, Ntn4, Arrdc1, Cfap300, Zfr2, Sema3b, Apc2, Oas3, Pls1, Gabbr1, Trim7, Ttc12, Sytl1, Pitpnm1, Acacb, Fblim1, Asrgl1, Kcnq1ot1, Ccn5, Cep131, Hectd4, Coro6, Actg1, Vps13a,
Hdac11, Rab6b, Idua, C3, Ano1, Pmm1, Ccdc9b, Zc3h6, Slc4a3, Nf1, Itpr2, Pld1, Ankrd24, Pik3cd, Prune2, Gpr162, Tgm2, Dhrs9, Kif21b, Gramd1a, Ikbke, Pan2, Cgn, Arhgap27, Uckl1,
Dagla, Gab2, Dtx3, Smim1, Ift172, Camk2a, Pkd1, Fam161a, Dock6, Tmem106c, Ap1g2, Acvr1b, Spaca6, Speg, Rnf207, Lmf1, Bcl3, Golga4, Ulk2, Dnmt3a, Dip2a, Plppr2, Exoc6, Fignl2, Myo7a,
Nin, Asah2, Mapk8ip3, Pgap6, Pck2, Hlf, Lpp, Trib3, Rph3al, Abca1, Ppm1j, Sord, Slc68a1, Dclk2, Hivep1, Firre, Parvb, Svil, Nyap1, Sfi1, Snhg11, Sema4g, Ccdc136, Pabpc4, Pacs1,
Itga6, Vsir, Pou6f1, Pitpnm2, Syngr1, Stac2, Neat1, Rgl3, Pycr1, Nrbp2, Zbtb4, Agbl5, Rassf2, Snhg7, Tmie, Prpf40b, Cdsn, Ppp1r26, Nacad, Vps13c, Cdk18, Neil1, Nhsl2, Mocos, Cplane1,
Camta2, Acta2, Vldlr, Atf5, Nexn, Sfmbt2, Igdcc4, Letmd1, Acad12, Nid1, Plekhn1, Chd5, Gramd1b, Lama5, Plekhg4, Pxylp1, Kif21a, Capn5, Notch3, Myh14, Ppp6r2, Vegfa, R3hdm2, Sema4f, Slc12a5,
Dlg4, Cbx7, Dysf, Asns, Cep170b, Phyh, Rasa4, Jak3, Heg1, Tmem25, Plxnd1, Enpp5, Flnc, Samd14, Sbf2, Rab7b, Ccni, Tmem245, Ifnlr1, Tmem8b, Fam234b, Sema4d, Aatk, Tgfb1i1, Cyp46a1,
Sorl1, Ass1, Syngap1, Aldh1l2, Dlg3, Rasl12, Notch4, Ago4, Dhrs3, Abcg1, Vamp1, Txnrd2, Ppm1e, Pkn3, Mib2, Slc9a5, Nup210, Myl9, Hk2, Mycbp2, Xdh, Pkp3, Itga3, Sqor, Ogt,
Ajm1, Per3, Zbtb37, Zbtb18, Tmcc2, Stbd1, Primpol, Agap2, Kifc2, Zdhhc1, Dmxl2, Flt4
